Organism: Homo sapiens
Source: Enrichr library HDSigDB Human 2021
Set type: gene signatures collected for Huntington's disease research
Resource: https://www.hdinhd.org/

Genes (42):
AP3S1, ATP2C1, B4GAT1, CASP8, CMTR2, CNIH1, COMMD8, CRLF3, CSNK1A1, DCK, DCUN1D1, DDX3X, DUSP1, GABPA, GATAD2B, HIF1A, IPO7, ITPR1, LMBRD1, LSP1, LYPLA1, MAP4, MAPK1, MDFIC, MOB1B,
MORC3, PLEKHF2, PPP2R5D, RAB5C, SAMSN1, SLC25A24, SLC25A40, SON, SPIN1, STXBP3, TAGLN2, TNPO1, TP53, UFM1, VASP, ZFX, ZNF24

Gene list: Genes Down-Regulated In Genes Changed In HDACi 9B Treated Vs Untreated Friedreich Ataxia Carrier Blood Cells GSE30933
Study: GSE30933
